Markers Present In Pvalb Cpne5 GABAergic Neurons PMID26727548
Mus musculus, Enrichr library HDSigDB Mouse 2021

Study: PMID:26727548
Set type: gene signatures collected for Huntington's disease research
Resource: https://www.hdinhd.org/

Genes (11):
- Cacna2d3 (calcium channel, voltage-dependent, alpha2/delta subunit 3)
- Cdca7 (cell division cycle associated 7)
- Kit (Kit proto-oncogene receptor tyrosine kinase)
- Krt12 (keratin 12)
- Nfib (nuclear factor I/B)
- Nt5e (5' nucleotidase, ecto)
- Olfm3 (olfactomedin 3)
- Pcdh8 (protocadherin 8)
- Pdlim3 (PDZ and LIM domain 3)
- Snca (synuclein, alpha)
- Thsd7a (thrombospondin, type I, domain containing 7A)
